GSE209938 0 V 1 METFORMIN HUMAN
Homo sapiens, Enrichr library RummaGEO DrugPerturbations 2025

Study: GSE209938
Set type: genes differentially expressed after treatment with a drug or compound
Resource: https://rummageo.com/

Up-regulated or higher (588):
BTN2A2, AFF3, IZUMO2, LONP1, CFAP36, ITGA2, SP100, GADD45A, TNIK, RAB7B, IRS1, C3orf52, RMDN3, SUCLG1, AHNAK2, KRT13, NEDD9, KIAA0040, C1orf141, OSBPL10, GALR1, SQSTM1, IKBKB, UBC, PDLIM5,
MYLK3, CCRL2, KRT15, PDE6B, FADS6, TMEM144, NDFIP2, RRAGD, NR1D1, SUSD6, RIOK3, ITM2A, GK, TGFA, PARD3, ATP6V1G1, SLC35D2, DPYSL2, ATP6V1A, SNX31, ARMCX3, UBXN10, SLC38A1, PRKCA, SNRPA1,
SYF2, RGS2, HEXIM1, GPIHBP1, TPPP, TRPC6, SLC25A37, RAP1B, ZNG1C, SH3RF1, ID2, STOM, HAPLN3, KIF1B, CD44, C1orf116, SERINC1, KLF6, MAB21L3, FOXD4L6, BLCAP, H2BC12, DNAH3, TBCA, SPINK1,
MOSPD1, LGALS8, HSPA9, HOXB3, BSDC1, FIMP1, CDCP1, MCFD2, CTSL, ABCA1, SERPINB5, MFHAS1, COX15, GASK1B, NAA20, ERRFI1, LURAP1L, MOGAT3, KLK13, TOMM20, SMPD1, ENDOD1, ADM, DNAJA2, CLCN4,
ATOX1, SPRY1, SLC5A1, PPARGC1A, PHLDA1, TLCD3B, PLEKHM1, IL7R, CCND2, QPCT, EPB41L4B, BTN3A3, ABCG1, NTSR1, KLHDC8A, TTC1, LRP8, TBC1D8, GPCPD1, SF3B6, PIK3IP1, VMP1, NR1D2, SDC4, GAB2,
SPATA12, SRXN1, SAV1, COL17A1, SMIM33, GBP5, NDUFS4, EREG, NABP1, COX7A2L, BHLHE40, TMEM41B, IZUMO1, FRMD5, HBP1, FBLIM1, DUOX2, ATP6V1E1, RRM2, LDAH, CHMP1B, UGT1A6, TNFRSF10B, SMIM3, KLHL24,
ATP6V1D, LETMD1, PPP1R18, ARFGAP3, HKDC1, SAA4, CFLAR, SKAP1, KIF26B, TRPV3, MXD1, ANKRD1, EEF1A1, CCDC32, TIAL1, NIT2, TM4SF1, CNKSR3, MCOLN3, TXN2, PRR9, AKNAD1, PER2, TCEAL4, DUSP12,
MRPL33, MACF1, SNW1, DUOXA2, DUSP6, STN1, COL4A1, NANOGP8, DCAF5, DMGDH, FMN1, CCND1, TAF13, CD68, CYLD, POLR3GL, NUAK1, EML6, COMMD3, EGFR, PEX11B, NUDT4, RAB11A, PTGR1, MSANTD3-TMEFF1,
TGFBR2, AKR1C3, GSTM2, PABPC1L, RHBDD1, CDK7, NQO1, PSMC1, TTL, TMEM167B, ITGA6, PGPEP1, AREG, ANKRD36, CORO1C, PRRX1, UBE2H, BNIP1, CYP24A1, KRABD1, AGO4, MLPH, GTPBP2, PAG1, MICAL2,
PLAA, TVP23C-CDRT4, BHLHE41, ST3GAL1, SLC12A4, MSI2, SHOX, MAGEB17, IL20RA, C1orf21, OSGIN1, CMTM5, TNFAIP8, BRF2, COA1, NBR1, CEMIP, ASPDH, GPAT3, TMEM59, MYOF, KIAA1217, CLIC5, AGR2, PPP2R5B,
PROX1, ALOXE3, TFF1, IFT25, CHMP5, LNX1, STX12, TM4SF19, ATF6, SLC7A11, DUSP5, SLC16A4, TSPAN11, TNFAIP1, GFPT1, SPTBN1, CAPN2, TSEN2, MUC5AC, ZDHHC11B, DDIT3, ZFYVE28, ACSL6, DCUN1D3, CLIP4,
TUBA4A, MAOA, RAET1E, DGKK, DGKA, POLG2, CREBL2, MRNIP, MYL12B, PKDCC, LIF, TMSB4X, PRSS2, WSB2, B2M, SLC25A20, SYT15, FBXL5, BLACAT1, CD59, GPRC5A, PAQR5, ABI3, MAP7, SDCBP2,
UBE2B, LILRA2, LINGO1, YPEL5, PRNP, NRP1, CCDC43, PPARG, CYTH1, BCL10, MEDAG, HTRA4, IFT20, PNMA2, STAT2, ATL1, ALK, USP32, PRAG1, NT5DC3, TMEM40, CD22, TRIT1, IFNGR1, CRIM1,
CHI3L1, ONECUT3, FGF9, AKAP6, MIXL1, ANXA7, VDR, IL2RG, AKR1C1, NFE2L3, CTBP2, SYNE3, AMN1, IQGAP2, CLDND1, TP53INP2, TCF7L2, CPEB2, PCDHGA9, HRH3, EIF2S3, PTPRG, DNAJC15, RELL1, BDKRB1,
KIAA1549L, SPRR1A, TREML4, ADAMTSL1, ATOSB, MCTS1, ANTXR2, BCL6, TCP11, C6orf141, NECAB2, TSG101, DNASE1, SYNGR1, ASB8, S100P, COQ5, PEAR1, CPXM1, PLA2G4C, ATP5MK, IRAK2, CTNNA1, CABP4, CALCOCO2,
LAMB1, ASAP2, KLHDC10, OSBPL9, IQCN, GLRX3, UAP1L1, GRPR, EDEM1, CCR3, ATP5F1E, KRT78, NMNAT2, FICD, KRT5, KRT6B, CYB5R1, FHL2, SAT2, CDIN1, RPL5, PLAUR, NEDD4L, KIZ, SYAP1,
SERINC3, POMP, GOLGA6L9, PLK2, GALK2, NOSTRIN, TES, SRSF5, RBMS2, GDA, C1RL, ST3GAL5, SLC46A3, ASIC1, MTHFD2, PCDHA5, EMP1, PITPNM3, BCAR3, TSPAN2, NLRP9, RASSF3, MARCHF6, ENC1, PLEKHB2,
SCG5, C2orf68, NHS, TPT1, PRSS58, MYL4, LY6G6F, ZHX3, RPL35A, SERPINE1, FBXO25, ROPN1, FRK, MAP1LC3B, COX6B2, CPEB4, ZBED2, NBPF14, SLC2A3, RBBP9, TXNRD1, TMPRSS7, FBXW10B, SMARCA2, ACSL5,
FAM177A1, SULT1C4, KSR1, AKR1C2, PTPN1, DPYD, RAB3B, SNX30, NKAIN3, SLC20A1, TRIM69, ENSA, PPP1R15A, COX6C, RPAIN, ITGAX, SLC6A20, TMEM178A, FBLN1, NT5E, MALL, ILDR2, PSMC2, CTDSPL, GRAMD1B,
APOLD1, SLC29A1, H1-0, LAMA2, HERPUD1, SLC37A3, MAFF, BPNT1, SNAPC5, PARP8, RPS7, AMPD3, CAPRIN2, MMP1, DNAJB9, NIPAL3, ATF3, TLR6, HNRNPH3, CTTN, SPEG, CALM2, ANXA1, NIBAN1, MSANTD3,
C1orf50, IL12RB2, PPA1, SNAPC3, ATG4A, GHITM, MYH15, ZNF841, THEMIS2, SBSPON, NDUFB3, ALDH3A2, MAGOHB, AHSG, ARF4, TGFBI, NLRC5, TANC1, SPART, TRAM2, CADPS, SLC9A8, ARRDC3, KIAA0513, ITFG1,
PRG2, NR4A3, NECAP1, SDCCAG8, HS3ST3B1, SPAG9, IL33, OPTN, DAND5, ZFAND1, HNRNPA3, LAMC2, CLCN5, SPATS2L, MMP12, ALS2CL, ANKZF1, HMGN4, IRF9, ZFAND2A, SLCO5A1, BCL2L13, MICU3, MUC20, BCL2L2,
GIPR, RIPOR3, TCN2, MPIG6B, CASP4, ULBP2, ARL6IP5, CIDEC, LYST, TRPM5, RINT1, ESRP1, CDPF1, EGFL7, GABARAPL1, CALCOCO1, NUP210L, KLHDC7B, RPL11, SBDS, GTF2H2, B3GAT1, TMEM45B, PDE2A, PTPN3,
CYP26B1, EFNB2, CACNG8, LIPH, MEGF9, BTBD10, LIPG, TBKBP1, SFXN3, CRACD, HAS2, KALRN, LILRA5

Down-regulated or lower (1048):
ABHD11, ABHD15, ABHD17A, ABHD17B, ABHD8, ABL1, ACACB, ACLY, ACOT2, ACSS2, ACTL10, ACTR5, ACVR1, ADAP2, ADAR, ADAT3, ADI1, ADO, ADPGK, AFG2B, AGRN, AJM1, AKAP13, AKAP17A, AKIRIN2,
AKR7A2, AKTIP, ALDH18A1, ALDH4A1, ALDH6A1, ALDH7A1, ALG2, ALG8, ALKBH5, ALKBH7, ALX3, AMACR, AMH, AMMECR1, AMOT, ANK1, ANKMY1, ANKRD16, ANKRD52, ANKS1A, ANTKMT, AP5B1, APCDD1, ARF6, ARG2,
ARHGAP35, ARHGEF11, ARHGEF17, ARHGEF39, ARID1A, ARL6IP1, ARMC5, ARMH3, ARPC5L, ARPIN-AP3S2, ASB13, ASCL2, ASF1B, ASPNAT, ASRGL1, ATF5, ATG16L2, ATOH8, ATP10D, ATP1B3, ATP2A2, ATP5F1D, ATP6V0A2, ATPAF1, ATRN,
ATXN7L3, AUH, AXIN2, B3GNT9, B4GALNT2, BAG3, BAMBI, BAZ1B, BCL7C, BDH1, BICDL1, BICRA, BID, BIRC5, BLOC1S3, BMP8B, BOD1, BRAT1, BRD1, BRF1, BRSK2, BTBD2, C17orf67, C1orf122, C1orf198,
C1orf35, C1QBP, C2CD4D, C2orf72, C2orf81, C6orf89, C8orf82, C9orf40, CACNG4, CACTIN, CADM1, CALM1, CALR, CAPN15, CARD16, CASC3, CBX2, CCAR2, CCDC102A, CCDC137, CCDC71L, CCDC74A, CCDC85B, CCNB1, CCNB2,
CCNO, CCNQ, CD320, CDAN1, CDC20, CDC6, CDH17, CDK2AP1, CDX2, CEBPD, CELF2, CELSR2, CENPA, CFAP263, CFHR4, CHADL, CHAF1A, CHAMP1, CHD8, CHDH, CHERP, CHST3, CHST7, CHTOP, CHURC1-FNTB,
CITED2, CITED4, CLDN23, CLDN3, CLEC11A, CLPP, CLTA, CNNM3, CNNM4, CNOT11, CNOT3, CNTNAP2, COG8, COMTD1, COPG2, CORO1B, COX5A, CPT1A, CPT2, CPTP, CR2, CRB3, CREBBP, CRELD2, CRKL,
CRLS1, CROCC, CRTAP, CRTC1, CRYBG1, CSNK1G2, CSPG5, CST3, CSTB, CTCF, CTU1, CTXN1, CUL4A, CUX1, CXCL17, CYP20A1, CYP51A1, D2HGDH, DAG1, DAGLA, DARS2, DAZAP1, DCAF1, DCBLD1, DCXR,
DDHD2, DDRGK1, DESI2, DEXI, DHCR24, DHRS12, DHX30, DHX33, DHX34, DHX9, DIDO1, DIPK2A, DLST, DMRTA2, DNAAF3, DNAAF5, DNAJB1, DNAJC30, DOCK8, DOHH, DPH7, DPYSL3, DSTYK, DUSP2, DUT,
DYRK2, E2F4, EBNA1BP2, EFCC1, EFHD1, EFHD2, EFR3B, EHMT1, EI24, EID2B, EIF3F, EIF4A3, EIF4ENIF1, ELF3, EMC6, EMC8, EMILIN2, EML1, EN2, ENDOG, EP400, EPDR1, EPOP, EPPK1, ERC1,
ERG28, ETS2, EVA1B, EVX1, EXOSC6, EXTL3, F8A1, FAABTP, FADD, FAM117A, FAM120AOS, FAM151A, FAM222A, FAM222B, FAM229B, FAM43A, FAM53B, FAM78A, FARP2, FBRSL1, FBXL15, FBXL19, FBXL8, FBXO21, FBXO7,
FECH, FEM1C, FGFBP3, FHDC1, FHIP1B, FIZ1, FJX1, FKRP, FOXA1, FOXM1, FOXO6, FOXRED2, FPGS, FRMD6, FUCA2, FUS, FXN, FZD1, FZD5, FZD7, GADD45GIP1, GAL3ST3, GALP, GALR2, GAS1,
GAS2L1, GATA2, GATA6, GCSH, GDE1, GEMIN4, GFER, GFI1, GGACT, GINS3, GJA3, GLI3, GLTPD2, GLUL, GNS, GOT2, GPN2, GPNMB, GPR161, GPRIN1, GPRIN2, GRB2, GSE1, GSK3A, GTF3A,
GTPBP4, H2AX, H2AZ2, HASPIN, HAUS7, HCFC1, HDAC7, HEBP2, HECTD4, HERC2, HES4, HES6, HEXD, HFE, HGH1, HINT2, HMCN2, HMGCR, HMGN1, HMGN2, HMOX1, HNF1B, HNRNPAB, HNRNPC, HNRNPLL,
HNRNPM, HNRNPU, HOOK2, HOXA10, HOXA7, HOXB5, HOXB6, HPS6, HS6ST1, HSD11B1L, HSD17B6, HSD17B7, HSP90AB1, HSPA1B, HSPB1, HYI, IBA57, ID1, ID3, ID4, IDH1, IDH2, IER5L, IFT172, IGSF9,
IL17RB, ILF2, ILF3, INAFM1, INPP5E, INPPL1, INSIG1, INTS9, IPO5, IQCE, IQCK, IQSEC1, IRF1, IRF2BP1, IRF7, IRS2, IRX3, IRX5, ISOC1, ISX, ITM2B, JPT2, JTB, JUND, KANK2,
KANK3, KANSL3, KAT2A, KAT8, KBTBD4, KCNJ8, KCNK15, KCNV1, KCTD13, KCTD15, KDM1A, KDM2B, KDM3B, KDM8, KIAA1549, KIF20A, KIF24, KIF26A, KIFBP, KISS1R, KLF2, KLHDC9, KLHL26, KLHL35, KMT2D,
KRT10, KRTAP4-16, KTI12, LAGE3, LANCL2, LARGE2, LARP1, LARS2, LCMT2, LCN15, LDHA, LDHB, LENG9, LETM1, LFNG, LGMN, LIMD1, LIN28A, LIPT2, LMBR1, LMNB1, LMNB2, LMTK2, LRATD1, LRFN1,
LRFN3, LRFN4, LRIG3, LRRC14, LRRC24, LRRC26, LRRC41, LRRC47, LSM4, LTBP1, LUZP1, LYPLA1, MAB21L4, MACROH2A2, MAF1, MALSU1, MAML1, MAP2K6, MAP3K4, MAP3K9, MAPKAP1, MARVELD1, MARVELD3, MBLAC1, MCAT,
MCCC2, MCIDAS, MCM3, MCM4, MCM6, MCMBP, MCRIP2, MCUB, MCUR1, MDC1, MDH1B, MED19, MED26, MED30, MED9, MEGF6, MEMO1, MEPCE, MESP1, METTL26, MEX3D, MICAL3, MICALL1, MIMS1, MIPEP,
MLEC, MLLT1, MMAB, MMGT1, MMP11, MNX1, MOB3B, MOK, MORN5, MPC2, MPST, MPV17L2, MRM1, MRPL13, MRPL41, MRPL49, MRPS26, MRPS27, MRPS34, MSL1, MSX1, MTA2, MTCH1, MTCL2, MTHFD1,
MTHFR, MTMR4, MTOR, MVD, MVK, MYB, MYC, MYCL, MYH10, MYPOP, MZT2A, MZT2B, NAAA, NACC2, NAF1, NAGPA, NAPSA, NCAPD2, NCAPH, NCBP2AS2, NCKIPSD, NCOA5, NDUFAF8, NEU4, NFATC3,
NFKBIA, NFRKB, NHEJ1, NHERF1, NHSL1, NICOL1, NKRF, NKX6-1, NLGN2, NLRP2, NMU, NOL7, NOM1, NOP14, NOP2, NOP56, NOTCH1, NOTCH2, NR2F6, NRARP, NRDE2, NSDHL, NSMCE4A, NT5C, NT5DC2,
NUAK2, NUDT16, NUDT16L1, NUDT19, NUDT3, NUP214, NUP98, NXF1, NXT1, OAS3, OAT, OCEL1, ODAM, OIP5, OR2AE1, OTX1, OVCA2, OVCH2, OVOL2, PABPC4, PANK1, PARP1, PATZ1, PCDHB11, PCNA,
PCNT, PCP4, PCSK1N, PCSK9, PCYOX1L, PCYT2, PDCD6, PDCD7, PDF, PDHX, PDIA3, PDIA6, PDILT, PDK3, PDXP, PDZRN3, PEBP1, PGAM5, PGP, PGRMC1, PHF11, PHF5A, PID1, PIGY, PIK3C2B,
PIKFYVE, PIP4K2B, PITHD1, PITX2, PKD1L1, PKMYT1, PKP3, PLAGL2, PLBD1, PLEKHG1, PLIN4, PLLP, PLPP1, PLXNA1, PM20D1, PMS2, PNMA1, PNPLA2, POLE, POLR1A, POLR1B, POM121, POMGNT2, POMT2, POU5F1B,
PPAN-P2RY11, PPIF, PPM1H, PPP1R3D, PPP1R3G, PPP2CA, PPP2R1B, PPRC1, PPT1, PRDM11, PRDX4, PRELID1, PRKAR2A, PRMT2IP, PROC, PRORP, PROSER1, PRPSAP1, PRR12, PRR15, PRR15L, PRR5, PRR7, PRRC2B, PRRT3,
PRSS23, PSD4, PSPC1, PSRC1, PTBP1, PTCD1, PTCH1, PTTG1, PUS1, PUSL1, PXMP2, PYGO2, PYURF, QRICH1, QRICH2, RAB4A, RAB5IF, RABEP2, RAN, RANBP1, RAVER1, RBBP8NL, RBM12, RBM14-RBM4, RBM15B,
RBMX, RCC1L, RCCD1, RCE1, RCN1, RDH11, RDH14, REPIN1, REX1BD, RFX1, RHBDD3, RHOB, RIMBP3, RINL, RIOX1, RIPK1, RITA1, RNASE12, RNASEH2A, RNASET2, RNF10, RNF126, RNF130, RNF135, RNF149,
RNF166, RNF213, RNPEP, RPIA, RPP25, RPP38, RPRD1B, RPRD2, RRP36, RRS1, RTL10, RTL6, RTN1, RUFY1, RUNDC1, RYK, S100A9, SAC3D1, SACK1D, SACK1H, SAFB, SAFB2, SAMD11, SAP130, SAP30L,
SAPCD2, SCAF4, SCARA3, SCN8A, SCNN1A, SDC1, SDF2L1, SDHAF1, SEC16A, SEH1L, SEMA3F, SERP1, SERPINF1, SERPINH1, SETD1B, SETD6, SFPQ, SH2D4A, SHPK, SHROOM1, SHROOM3, SIAH2, SIGMAR1, SIM2, SIMC1,
SIPA1, SIPA1L3, SIX5, SKI, SLAIN1, SLC19A1, SLC25A10, SLC25A15, SLC25A21, SLC25A29, SLC25A33, SLC25A42, SLC27A3, SLC29A2, SLC29A3, SLC2A10, SLC2A8, SLC33A2, SLC38A10, SLC39A3, SLC66A3, SLC7A5, SLC7A8, SLC9D1, SLX1A,
SLX9, SMAD1, SMAD6, SMAD7, SMARCAL1, SMARCB1, SMARCD1, SMARCD3, SMG8, SMOC2, SMPD4, SMYD4, SNX18, SNX21, SNX3, SOAT2, SOBP, SOCS2, SOWAHD, SOX4, SP5, SP6, SPA17, SPOCK2, SPPL2A,
SPTLC1, SQLE, SRCAP, SRD5A1, SRD5A3, SRF, SRP14, SRRM2, SRSF2, SSRP1, STEAP3, STK11, STK35, STK39, SUMF1, SUMO2, SURF6, SUV39H1, SYBU, TACC3, TACO1, TACR1, TADA2B, TAF1, TAF5L,
TAFAZZIN, TAGLN, TANC2, TARS3, TATDN2, TBC1D30, TBX3, TCF7, TCF7L1, TCOF1, TCTN3, TDP1, TEDC1, TEDC2, TELO2, TENT4A, TESMIN, TFAP2A, TFDP1, TGM1, THAP11, THBS1, THYN1, TICRR, TIGD5,
TIMELESS, TIMM10B, TIMM29, TLN2, TLNRD1, TM7SF2, TM7SF3, TM9SF2, TMC5, TMEM121, TMEM131L, TMEM132A, TMEM160, TMEM165, TMEM18, TMEM183A, TMEM201, TMEM243, TMEM37, TMEM43, TMEM51, TMEM52, TMEM53, TMEM70, TMEM97,
TMT1A, TMTC4, TNFRSF1B, TNFSF12, TNFSF9, TNNC1, TNRC18, TNS3, TOB2, TONSL, TOR2A, TOR3A, TOR4A, TP53I3, TP53RK, TPBG, TPGS1, TPGS2, TPM1, TPST2, TRADD, TRAPPC12, TRAPPC5, TRIB1, TRIM11,
TRIM27, TRIM62, TRIM65, TRIO, TRIR, TRNAU1AP, TRRAP, TRUB1, TSEN34, TSPAN10, TTC12, TTC38, TTC9, TTI1, TTLL12, TUSC2, TXNDC11, TXNL4A, TYMS, TYSND1, UBAP2L, UBE2D4, UBE2G1, UBE2J2, UBE2S,
UBP1, UBTF, UFSP1, UHRF1, UNC119, UNC119B, UNC93B1, UNG, UQCRFS1, URAD, URB2, URGCP, UROS, USP22, USP39, USP42, VAC14, VAPA, VKORC1L1, VMA22, VPS35L, VSIG10, VTI1B, VWA1, WDCP,
WDR33, WDR82, WEE1, WIZ, WRNIP1, WWOX, XK, XKR8, XRCC3, YDJC, YLPM1, YWHAB, YWHAG, YWHAH, YWHAQ, YY1, ZBED1, ZBTB39, ZBTB40, ZBTB7A, ZC3H4, ZC3HAV1, ZC3HAV1L, ZC4H2, ZCCHC3,
ZDHHC24, ZFAND5, ZFP36L1, ZFP36L2, ZFP41, ZFP64, ZIC2, ZNF142, ZNF174, ZNF18, ZNF219, ZNF263, ZNF296, ZNF316, ZNF319, ZNF358, ZNF398, ZNF428, ZNF444, ZNF497, ZNF503, ZNF524, ZNF554, ZNF574, ZNF579,
ZNF580, ZNF584, ZNF592, ZNF618, ZNF653, ZNF668, ZNF672, ZNF687, ZNF689, ZNF696, ZNF703, ZNF74, ZNF746, ZNF768, ZNF771, ZNF783, ZNF786, ZNF787, ZNF790, ZNF837, ZNF865, ZNHIT2, ZSCAN5A
